Organism: Homo sapiens
Source: Enrichr library LINCS L1000 Chem Pert
Set type: genes differentially expressed after treatment with a drug or compound
Resource: https://clue.io/

Up-regulated or higher (95):
- DNAH3 (dynein axonemal heavy chain 3)
- AURKA (aurora kinase A)
- DYNLL1 (dynein light chain LC8-type 1)
- ATF7IP (activating transcription factor 7 interacting protein)
- YJU2 (YJU2 splicing factor homolog)
- GLI2 (GLI family zinc finger 2)
- HSPD1 (heat shock protein family D (Hsp60) member 1)
- CPS1 (carbamoyl-phosphate synthase 1)
- ICAM1 (intercellular adhesion molecule 1)
- DDIT4 (DNA damage inducible transcript 4)
- LAMC3 (laminin subunit gamma 3)
- BCAT1 (branched chain amino acid transaminase 1)
- CCDC144A (coiled-coil domain containing 144A)
- DNAJC12 (DnaJ heat shock protein family (Hsp40) member C12)
- ERG28 (ergosterol biosynthesis 28 homolog)
- DEXI (Dexi homolog)
- CYP2C9 (cytochrome P450 family 2 subfamily C member 9)
- PTK2B (protein tyrosine kinase 2 beta)
- ARHGAP35 (Rho GTPase activating protein 35)
- GNAQ (G protein subunit alpha q)
- CTDSP2 (CTD small phosphatase 2)
- AHR (aryl hydrocarbon receptor)
- PKP3 (plakophilin 3)
- LOC220594
- GSTZ1 (glutathione S-transferase zeta 1)
- ADH5 (alcohol dehydrogenase 5 (class III), chi polypeptide)
- GPR161 (G protein-coupled receptor 161)
- CD8B (CD8 subunit beta)
- ABCA6 (ATP binding cassette subfamily A member 6)
- IFNA2 (interferon alpha 2)
- LGI1 (leucine rich glioma inactivated 1)
- CTDSPL (CTD small phosphatase like)
- COX7A2 (cytochrome c oxidase subunit 7A2)
- CASP6 (caspase 6)
- ASMT (acetylserotonin O-methyltransferase)
- AAGAB (alpha and gamma adaptin binding protein)
- CYTH1 (cytohesin 1)
- HRH3 (histamine receptor H3)
- ATP2B1 (ATPase plasma membrane Ca2+ transporting 1)
- APOE (apolipoprotein E)
- LOXL1 (lysyl oxidase like 1)
- PLS1 (plastin 1)
- MNAT1 (MNAT1 component of CDK activating kinase)
- ISOC1 (isochorismatase domain containing 1)
- MARS1 (methionyl-tRNA synthetase 1)
- APEH (acylaminoacyl-peptide hydrolase)
- BAZ2A (bromodomain adjacent to zinc finger domain 2A)
- PTPN12 (protein tyrosine phosphatase non-receptor type 12)
- ARFIP1 (ARF interacting protein 1)
- FBXO11 (F-box protein 11)
- GZMK (granzyme K)
- STMN1 (stathmin 1)
- DPM2 (dolichyl-phosphate mannosyltransferase subunit 2, regulatory)
- ATXN7L1 (ataxin 7 like 1)
- LSM14A (LSM14A mRNA processing body assembly factor)
- GYPA (glycophorin A (MNS blood group))
- CD84 (CD84 molecule)
- ATP11B (ATPase phospholipid transporting 11B (putative))
- MBNL1 (muscleblind like splicing regulator 1)
- EZH1 (enhancer of zeste 1 polycomb repressive complex 2 subunit)
- ADCYAP1 (adenylate cyclase activating polypeptide 1)
- CAPRIN1 (cell cycle associated protein 1)
- PSMD9 (proteasome 26S subunit, non-ATPase 9)
- APBB2 (amyloid beta precursor protein binding family B member 2)
- CREB1 (cAMP responsive element binding protein 1)
- REX1BD (required for excision 1-B domain containing)
- PPARG (peroxisome proliferator activated receptor gamma)
- ARID5B (AT-rich interaction domain 5B)
- FMO5 (flavin containing dimethylaniline monoxygenase 5)
- EVA1B (eva-1 homolog B)
- CALM1 (calmodulin 1)
- AMDHD2 (amidohydrolase domain containing 2)
- CRBN (cereblon)
- HNRNPDL (heterogeneous nuclear ribonucleoprotein D like)
- CLCNKB (chloride voltage-gated channel Kb)
- C2 (complement C2)
- CFH (complement factor H)
- C5 (complement C5)
- DCTN5 (dynactin subunit 5)
- DTL (denticleless E3 ubiquitin protein ligase adapter)
- CRCT1 (cysteine rich C-terminal 1)
- NMT1 (N-myristoyltransferase 1)
- ARFGAP2 (ARF GTPase activating protein 2)
- ABCA5 (ATP binding cassette subfamily A member 5)
- RASGRF1 (Ras protein specific guanine nucleotide releasing factor 1)
- TRAPPC6A (trafficking protein particle complex subunit 6A)
- NCK2 (NCK adaptor protein 2)
- CASP10 (caspase 10)
- HEXA (hexosaminidase subunit alpha)
- DDB2 (damage specific DNA binding protein 2)
- S100A13 (S100 calcium binding protein A13)
- IQGAP1 (IQ motif containing GTPase activating protein 1)
- AFF3 (ALF transcription elongation factor 3)
- BTG3 (BTG anti-proliferation factor 3)
- HLA-F-AS1 (HLA-F antisense RNA 1)

Down-regulated or lower (79):
- ACRV1 (acrosomal vesicle protein 1)
- ACTB (actin beta)
- ADCK2 (aarF domain containing kinase 2)
- ADM (adrenomedullin)
- AKT1 (AKT serine/threonine kinase 1)
- ALDH3B1 (aldehyde dehydrogenase 3 family member B1)
- ALDH6A1 (aldehyde dehydrogenase 6 family member A1)
- ANGPTL4 (angiopoietin like 4)
- ASXL2 (ASXL transcriptional regulator 2)
- ATP8B2 (ATPase phospholipid transporting 8B2)
- AURKA (aurora kinase A)
- B4GALT7 (beta-1,4-galactosyltransferase 7)
- BEX4 (brain expressed X-linked 4)
- BICD2 (BICD cargo adaptor 2)
- BMP5 (bone morphogenetic protein 5)
- C2orf68 (chromosome 2 open reading frame 68)
- CAD (carbamoyl-phosphate synthetase 2, aspartate transcarbamylase, and dihydroorotase)
- CDKN2D (cyclin dependent kinase inhibitor 2D)
- CHRNA3 (cholinergic receptor nicotinic alpha 3 subunit)
- COBLL1 (cordon-bleu WH2 repeat protein like 1)
- COPB2 (coat protein complex I subunit beta 2)
- CYP3A43 (cytochrome P450 family 3 subfamily A member 43)
- DENR (density regulated re-initiation and release factor)
- DNM2 (dynamin 2)
- DPP6 (dipeptidyl peptidase like 6)
- DUSP3 (dual specificity phosphatase 3)
- EID1 (EP300 interacting inhibitor of differentiation 1)
- EMC6 (ER membrane protein complex subunit 6)
- EPS8L2 (EPS8 signaling adaptor L2)
- FKBP4 (FKBP prolyl isomerase 4)
- FOLR3 (folate receptor gamma)
- FXYD7 (FXYD domain containing ion transport regulator 7)
- GFPT1 (glutamine--fructose-6-phosphate transaminase 1)
- GM2A (ganglioside GM2 activator)
- GNA11 (G protein subunit alpha 11)
- GYG2 (glycogenin 2)
- HNRNPL (heterogeneous nuclear ribonucleoprotein L)
- HS6ST1 (heparan sulfate 6-O-sulfotransferase 1)
- ICAM3 (intercellular adhesion molecule 3)
- IER3IP1 (immediate early response 3 interacting protein 1)
- IFRD1 (interferon related developmental regulator 1)
- IL1R1 (interleukin 1 receptor type 1)
- KANSL1L (KAT8 regulatory NSL complex subunit 1 like)
- LHX1 (LIM homeobox 1)
- LILRB3 (leukocyte immunoglobulin like receptor B3)
- LINC01565 (long independently transcribed non-coding RNA 1565)
- MAGI1 (membrane associated guanylate kinase, WW and PDZ domain containing 1)
- MTERF3 (mitochondrial transcription termination factor 3)
- NALF2 (NALCN channel auxiliary factor 2)
- NHLRC2 (NHL repeat containing 2)
- NPEPL1 (aminopeptidase like 1)
- NPR1 (natriuretic peptide receptor 1)
- NPR2 (natriuretic peptide receptor 2)
- NRAS (NRAS proto-oncogene, GTPase)
- NUP133 (nucleoporin 133)
- PLEKHH3 (pleckstrin homology, MyTH4 and FERM domain containing H3)
- PRKACA (protein kinase cAMP-activated catalytic subunit alpha)
- PSMG1 (proteasome assembly chaperone 1)
- RADX (RPA1 related single stranded DNA binding protein, X-linked)
- RBM6 (RNA binding motif protein 6)
- REEP4 (receptor accessory protein 4)
- REEP5 (receptor accessory protein 5)
- RGS10 (regulator of G protein signaling 10)
- RPA1 (replication protein A1)
- RPAIN (RPA interacting protein)
- RREB1 (ras responsive element binding protein 1)
- SLF2 (SMC5/6 complex localization factor 2)
- SMNDC1 (survival motor neuron domain containing 1)
- SPTAN1 (spectrin alpha, non-erythrocytic 1)
- SYNRG (synergin gamma)
- TCEA2 (transcription elongation factor A2)
- TEAD3 (TEA domain transcription factor 3)
- TENT4A (terminal nucleotidyltransferase 4A)
- TGM1 (transglutaminase 1)
- TMX1 (thioredoxin related transmembrane protein 1)
- TNIP1 (TNFAIP3 interacting protein 1)
- TSLIG2 (tRNA splicing ligase complex subunit 2)
- UBR5 (ubiquitin protein ligase E3 component n-recognin 5)
- ZNF148 (zinc finger protein 148)

Gene list: CPC004 VCAP 6H-lumicolchicine gamma-10.0
